Organism: Homo sapiens
Source: Harmonizome dataset NIBR DRUG-seq U2OS MoA Box Gene Expression Profiles
Set type: drug perturbation
Association: gene-drug perturbation associations by differential expression of gene following drug perturbation
Measurement: gene expression by RNA-seq

Increased expression (5):
- FAU (FAU ubiquitin like and ribosomal protein S30 fusion)
- C2orf66 (chromosome 2 open reading frame 66)
- DMD (dystrophin)
- RPS14 (ribosomal protein S14)
- RPL37A (ribosomal protein L37a)

Decreased expression (3):
PPP1CA, SRPX, OGG1

Gene set: AC-85-MR73_0.01uM
Dose=0.01uM, Xylometazoline, alpha2C-Adrenoceptor Agonists;alpha2B-Adrenoceptor Agonists;alpha2A(2D)-Adrenoceptor Agonists targeting ADRA1B, ADRA2A, ADRA2B, ADRA2C (Novartis, 5709)
Link: https://pubchem.ncbi.nlm.nih.gov/compound/5709
